CPC008 A375 6H-kuc104218 kuc104218n-10.0
Homo sapiens, Enrichr library LINCS L1000 Chem Pert

Set type: genes differentially expressed after treatment with a drug or compound
Resource: https://clue.io/

Up-regulated or higher (29):
ADCY9 ADK AK2 AKT3 ARHGAP33 ATP11B AURKA CALY CARHSP1 CBLB CCDC85C CEP68 CLU CTTN EFCAB11 ENSA EPAS1 FAM234B GNA11 GOLGA2 HBB ITGA6 LSM14A MIA2 PEA15
PPIA PRR5 PTK2B SYNGR3

Down-regulated or lower (16):
KLK13, CADM4, MYCBP2, COPS8, B4GALT7, GRIN1, ARSD, SMYD3, JMJD7, TMEM109, ATP6V0A1, ABCA6, GRM5, DUSP4, ABCA5, GPR65
